Organism: Homo sapiens
Source: Harmonizome dataset LINCS L1000 CMAP Signatures of Differentially Expressed Genes for Small Molecules
Set type: small molecule perturbation
Association: gene-small molecule associations by differential expression of gene following small molecule perturbation
Measurement: gene expression by L1000 assay

Increased expression (82):
- 1060P11.3
- ADD3 (adducin 3)
- ADGRF5 (adhesion G protein-coupled receptor F5)
- AEBP1 (AE binding protein 1)
- ASNS (asparagine synthetase (glutamine-hydrolyzing))
- ASPN (asporin)
- BEX4 (brain expressed X-linked 4)
- BLNK (B cell linker)
- CACNA2D2 (calcium voltage-gated channel auxiliary subunit alpha2delta 2)
- CD47 (CD47 molecule)
- CD99 (CD99 molecule (Xg blood group))
- CEP15 (centrosomal protein 15)
- CETN2 (centrin 2)
- CFB (complement factor B)
- COG5 (component of oligomeric golgi complex 5)
- COL10A1 (collagen type X alpha 1 chain)
- COL11A1 (collagen type XI alpha 1 chain)
- COL1A2 (collagen type I alpha 2 chain)
- COL3A1 (collagen type III alpha 1 chain)
- CYBRD1 (cytochrome b reductase 1)
- DCN (decorin)
- DKK3 (dickkopf Wnt signaling pathway inhibitor 3)
- DPYSL3 (dihydropyrimidinase like 3)
- EGFL6 (EGF like domain multiple 6)
- EIF5A (eukaryotic translation initiation factor 5A)
- ESRP1 (epithelial splicing regulatory protein 1)
- GAS6 (growth arrest specific 6)
- GPM6A (glycoprotein M6A)
- GPM6B (glycoprotein M6B)
- GPNMB (glycoprotein nmb)
- GULP1 (GULP PTB domain containing engulfment adaptor 1)
- IDH2 (isocitrate dehydrogenase (NADP(+)) 2)
- IFITM2 (interferon induced transmembrane protein 2)
- IFITM3 (interferon induced transmembrane protein 3)
- IGFBP7 (insulin like growth factor binding protein 7)
- ISYNA1 (inositol-3-phosphate synthase 1)
- ITM2A (integral membrane protein 2A)
- KCNJ2 (potassium inwardly rectifying channel subfamily J member 2)
- KCNS3 (potassium voltage-gated channel modifier subfamily S member 3)
- L1CAM (L1 cell adhesion molecule)
- LUM (lumican)
- MAGEA3 (MAGE family member A3)
- MAGEA6 (MAGE family member A6)
- MAOA (monoamine oxidase A)
- METRN (meteorin, glial cell differentiation regulator)
- MMP12 (matrix metallopeptidase 12)
- MMP9 (matrix metallopeptidase 9)
- NMU (neuromedin U)
- NREP (neuronal regeneration related protein)
- OARD1 (O-acyl-ADP-ribose deacylase 1)
- PBX3 (PBX homeobox 3)
- PEG3 (paternally expressed 3)
- PPP1R3C (protein phosphatase 1 regulatory subunit 3C)
- PRKACB (protein kinase cAMP-activated catalytic subunit beta)
- PRKAR2B (protein kinase cAMP-dependent type II regulatory subunit beta)
- PSPH (phosphoserine phosphatase)
- PTPRC (protein tyrosine phosphatase receptor type C)
- RARRES2 (retinoic acid receptor responder 2)
- ROBO1 (roundabout guidance receptor 1)
- SELENBP1 (selenium binding protein 1)
- SERPINE2 (serpin family E member 2)
- SFTPB (surfactant protein B)
- SH3BGR (SH3 domain binding glutamate rich protein)
- SPARC (secreted protein acidic and cysteine rich)
- ST6GALNAC5 (ST6 N-acetylgalactosaminide alpha-2,6-sialyltransferase 5)
- STS (steroid sulfatase)
- TCF21 (transcription factor 21)
- THBS2 (thrombospondin 2)
- THY1 (Thy-1 cell surface antigen)
- TMEM158 (transmembrane protein 158)
- TMSB15A (thymosin beta 15A)
- TNNT1 (troponin T1, slow skeletal type)
- TPGS2 (tubulin polyglutamylase complex subunit 2)
- TSPAN4 (tetraspanin 4)
- TSPAN7 (tetraspanin 7)
- TUBA1A (tubulin alpha 1a)
- TUSC3 (tumor suppressor candidate 3)
- UCHL1 (ubiquitin C-terminal hydrolase L1)
- UGP2 (UDP-glucose pyrophosphorylase 2)
- VIM (vimentin)
- WFDC1 (WAP four-disulfide core domain 1)
- ZSCAN18 (zinc finger and SCAN domain containing 18)

Decreased expression (128):
ABCF3, ACTN1, ADM, ADNP, ADO, ADORA2B, ARFIP2, ARHGEF2, ATP1B1, AURKA, BAG3, BAG5, BLCAP, BMP4, BRD4, CCNA2, CDC25B, CDCA4, CDK7, CEBPA, CEBPB, CEMIP2, CHERP, COA1, CTSH,
CXCL14, DDX39A, DDX3X, DDX52, DKK1, DNAJB1, DUSP14, DUSP4, DUSP6, EED, EGFR, EGR2, ENC1, EPS8, EXOSC4, FASTKD5, FHL2, FOSL1, FOXO3, FZD7, GALNT6, GATA2, GOSR1, GPRC5A, GRWD1,
HNMT, HOMER1, HOXA10, HSPA2, HSPA8, HSPH1, IER2, IER3, IGFBP4, INPP1, ISG20L2, JMJD6, KAT6A, KCTD12, KHDC4, KIF23, KIF2A, KIZ, KLF4, LDLR, MAFF, MAPK6, MARCKS, MAT2A, MCL1,
MMP7, MSL1, MTCL1, MTF2, MYC, NET1, NOP16, NOP56, NOSIP, NUP62, NXT1, PHLDA1, PIK3R1, PLK1, POU2AF1, PPARG, PPIF, PPRC1, PRKD2, PUM1, RAB5C, RGS2, RRS1, SCGB2A2, SERPINB5,
SF3B4, SLC20A1, SLC5A3, SLC7A1, SMAD3, SNRPE, SOX4, SOX9, SPRY2, SUV39H1, SYNJ2, TAF1D, TBP, TCN1, TIMM9, TIPARP, TNFRSF10B, TNFRSF1A, TNPO1, TSC22D2, TXLNA, USP22, WDR43, WEE1, WIPF2,
YTHDF1, ZFP36L2, ZMIZ1

Gene list: BRD-K43389675_-666_HT29_6.0_h_10.0_um
